# Crizotinib (hydrochloride)_BT-474

Organism: Homo sapiens
Source: Harmonizome dataset Tahoe Therapeutics Tahoe 100M Perturbation Atlas
Set type: drug perturbation
Association: gene-drug perturbation associations by differential expression of gene following drug perturbation
Measurement: gene expression by RNA-seq

Crizotinib (hydrochloride) perturbation in BT-474 cell line (Tahoe Therapeutics)

Increased expression (100):
HMGCS1 SCD MYH9 CEP250 ACSS2 RPL19 PABPC1 GRB10 FADS2 NDRG1 RPL23 KRT18 ATP8B1 VEGFA FDPS SLC22A23 VCL RAD51B SQLE GBE1 PDLIM5 SRCIN1 TOB1 YAP1 FAM168A
DSTN FLNA AFF1 RAB7A CLTC FOXO3 NDUFV2 GAPDH APLP2 FASN HSP90AB1 USO1 CYP51A1 TBL1XR1 BNIP3L DSCAM PNN HNRNPA1 VAV3 SCARB1 AGAP1 CCNG2 NCOA3 KRT86 MCL1
EEF2 SEMA3C ZNF652 GNPDA1 RPL7 DSPP NPM1 SETD5 FOXN3 SRRM2 GALNT18 ENAH RABGEF1 FBXL20 PBX1 LPP PACSIN2 EIF4G1 KIF16B ENO1 PDK3 EGLN3 PTPRJ RAD23B ACLY
TMEM123 UQCC1 MYO10 LDHA ZKSCAN1 RPS3 SET MIDEAS ASPH DNAJB6 SAMD12 MACC1 FBXO32 TRA2B SREBF2 PRELID2 RC3H1 CBFA2T2 LCOR TPD52 HNRNPC RNASE12 HIPK2 RPL4 INTS6

Decreased expression (100):
- THSD4 (thrombospondin type 1 domain containing 4)
- ERBB2 (erb-b2 receptor tyrosine kinase 2)
- SMYD3 (SET and MYND domain containing 3)
- CCND1 (cyclin D1)
- ANKRD36C (ankyrin repeat domain 36C)
- YWHAB (tyrosine 3-monooxygenase/tryptophan 5-monooxygenase activation protein beta)
- SERPINB4 (serpin family B member 4)
- SLC38A1 (solute carrier family 38 member 1)
- OSMR (oncostatin M receptor)
- ACACA (acetyl-CoA carboxylase alpha)
- SERPINB3 (serpin family B member 3)
- TRPS1 (transcriptional repressor GATA binding 1)
- NTN4 (netrin 4)
- S100A8 (S100 calcium binding protein A8)
- CATSPERB (catsper channel auxiliary subunit beta)
- S100A9 (S100 calcium binding protein A9)
- ZMYND8 (zinc finger MYND-type containing 8)
- CDK12 (cyclin dependent kinase 12)
- HSPA5 (heat shock protein family A (Hsp70) member 5)
- RARRES1 (retinoic acid receptor responder 1)
- MYOF (myoferlin)
- MT2A (metallothionein 2A)
- NCOA7 (nuclear receptor coactivator 7)
- RIMS2 (regulating synaptic membrane exocytosis 2)
- ABCC3 (ATP binding cassette subfamily C member 3)
- ITGA3 (integrin subunit alpha 3)
- ITGA2 (integrin subunit alpha 2)
- PHLDB2 (pleckstrin homology like domain family B member 2)
- INPP4B (inositol polyphosphate-4-phosphatase type II B)
- DDX5 (DEAD-box helicase 5)
- ANXA2 (annexin A2)
- NF1 (neurofibromin 1)
- HSP90AA1 (heat shock protein 90 alpha family class A member 1)
- INSR (insulin receptor)
- ITFG1 (integrin alpha FG-GAP repeat containing 1)
- LOC102724023 (glutamine amidotransferase class 1 domain containing 3B)
- AHNAK (AHNAK nucleoprotein)
- EXT1 (exostosin glycosyltransferase 1)
- CEMIP (cell migration inducing hyaluronidase 1)
- PARP14 (poly(ADP-ribose) polymerase family member 14)
- NT5C2 (5'-nucleotidase, cytosolic II)
- TMSB10 (thymosin beta 10)
- CDH15 (cadherin 15)
- MYO1D (myosin ID)
- ZNFX1 (zinc finger NFX1-type containing 1)
- HIF1A (hypoxia inducible factor 1 subunit alpha)
- HLA-B (major histocompatibility complex, class I, B)
- PMEPA1 (prostate transmembrane protein, androgen induced 1)
- TRAPPC9 (trafficking protein particle complex subunit 9)
- KLF6 (KLF transcription factor 6)
- LGALS12 (galectin 12)
- SDC4 (syndecan 4)
- DDX60L (DExD/H-box 60 like)
- DUSP16 (dual specificity phosphatase 16)
- PATJ (PATJ crumbs cell polarity complex component)
- KAZN (kazrin, periplakin interacting protein)
- MYL12A (myosin light chain 12A)
- HLA-C (major histocompatibility complex, class I, C)
- CALM1 (calmodulin 1)
- TC2N (tandem C2 domains, nuclear)
- SYTL2 (synaptotagmin like 2)
- TOM1L1 (target of myb1 like 1 membrane trafficking protein)
- YPEL2 (yippee like 2)
- FGB (fibrinogen beta chain)
- STS (steroid sulfatase)
- RPS6KA3 (ribosomal protein S6 kinase A3)
- ARHGAP32 (Rho GTPase activating protein 32)
- TXNRD1 (thioredoxin reductase 1)
- RHOB (ras homolog family member B)
- CLIP1 (CAP-Gly domain containing linker protein 1)
- DOCK5 (dedicator of cytokinesis 5)
- B2M (beta-2-microglobulin)
- BCAS1 (brain enriched myelin associated protein 1)
- MYO9A (myosin IXA)
- VMP1 (vacuole membrane protein 1)
- NCOA6 (nuclear receptor coactivator 6)
- CDC42BPA (CDC42 binding protein kinase alpha)
- MYL12B (myosin light chain 12B)
- JUN (Jun proto-oncogene, AP-1 transcription factor subunit)
- S100P (S100 calcium binding protein P)
- IL1RAPL2 (interleukin 1 receptor accessory protein like 2)
- CYP1B1 (cytochrome P450 family 1 subfamily B member 1)
- SGMS1 (sphingomyelin synthase 1)
- YWHAZ (tyrosine 3-monooxygenase/tryptophan 5-monooxygenase activation protein zeta)
- EIF4G2 (eukaryotic translation initiation factor 4 gamma 2)
- TRIO (trio Rho guanine nucleotide exchange factor)
- CALM2 (calmodulin 2)
- PSMD3 (proteasome 26S subunit, non-ATPase 3)
- PTPRK (protein tyrosine phosphatase receptor type K)
- NAMPT (nicotinamide phosphoribosyltransferase)
- SAMD5 (sterile alpha motif domain containing 5)
- SOS2 (SOS Ras/Rho guanine nucleotide exchange factor 2)
- PLCB1 (phospholipase C beta 1)
- EGR1 (early growth response 1)
- DPYD (dihydropyrimidine dehydrogenase)
- MED13L (mediator complex subunit 13L)
- LRBA (LPS responsive beige-like anchor protein)
- IFIH1 (interferon induced with helicase C domain 1)
- PTK2 (protein tyrosine kinase 2)
- SP100 (SP100 nuclear body protein)
